ZNF658 KD HUMAN GSE59385 CREEDSID GENE 2923 UP
Homo sapiens, ChEA3 benchmark signatures

Content: genes that go up after a single transcription factor is knocked out, knocked down or overexpressed (GEO study)

Genes (323):
ABRACL, TEAD3, FABP3, ISG15, SRPK1, CSF1R, SNHG8, SLU7, KLHL24, TMEM245, ZNF681, KLF5, UTP3, HAT1, FTH1, AUP1, TXNIP, RNU6-1, BTG3, WSB1, MIR130A, ASF1A, RPL36A, RPS26P11, AKTIP,
OIP5, PRKAB2, NDUFA7, MRPL1, YES1, NOP10, IGF2BP3, RPA3, DNAJC10, CCL5, HMGN4, FABP5P3, PPP1R15B, AVEN, CENPK, TMED7, NFU1, LIN54, FTH1P3, HMGB1, EVI2A, VMA12, SELENOF, HSPE1, DIS3L,
NDUFA3, SELENOK, MBD4, S100P, RASA1, ITPK1-AS1, LMO4, ZNF189, VPS35, ACP2, PRPF4, SEC11C, UGDH, AFTPH, PLAAT4, PBX2, EPB41L4A-AS1, SOX15, MPC2, TLK1, ELOVL5, RPL14, LIPA, GPBP1, ATOX1,
SYCP2, PLD3, PTTG3P, COXFA4, ZNF91, COMMD6, TSN, UPP1, DNAJB9, SLC39A7, TTC29, FRG1, RPL23AP64, PEG10, YPEL5, APAF1, SLC30A7, AKR1C2, COQ2, RBM26, HNRNPH3, TMEM167A, RAB38, HBQ1, SPRY2,
RCAN2, MAGT1, CSNK2A2, ANXA2P1, TAF1D, SRP19, BMS1P1, GTF3A, AEN, RPL23AP32, MYO10, KLF6, MTHFS, MINDY3, RNF123, DPP4, PAK2, DHTKD1, HYPK, RDH11, ATF5, DUSP19, PCTP, RPL19P12, NDUFAF6,
TMEM135, ZFAS1, IFIT1, CYRIB, OPTN, PAWR, NDC80, MIMS2, BOLA3, LINC01512, SACM1L, NUCB2, SPOPL, PTGR2, MED31, TADA1, BUD31, RUMY4, RNF181, CHIC2, COX7B, SMIM26, IDI1, COPS4, TRMT10C,
TXNL1, SAP30, HPGD, TBPL1, DUSP12, RPL23, GNG5, UQCRBP1, SAV1, TCP1, METTL5, SPN, RILPL1, RNU6-15P, SPIN4, LSM6, SLC38A2, GRPEL2, PNN, SNRPE, MAP1LC3B, RBBP8, PLEKHA5, ABCB7, H1-0,
PROM1, INIP, SNHG1, ZSCAN16, TOMM7, WSB2, RSRP1, PTMA, ERGIC2, TFB2M, GOPC, RAB18, TRPM6, CXCL16, CHCHD1, CYP51A1, CBFB, NDUFC1, CMPK1, CSRP2, NDUFV2, EFNB2, API5, MT1A, COX17,
MFAP5, SLCO2A1, LSM5, IFIH1, EEF1E1, CAMK2N1, ATP5MF, MTDH, CDC42EP5, IL10, H3C6, SMARCA2, GOLPH3L, SLC16A1, CENPW, RRN3, ITGAE, ANAPC10, TUBD1, MRPS28, YEATS4, SMNDC1, CHP1, MIS18BP1, DYNLT1,
CREBRF, DENND2D, PAGE4, NOCT, DDC, PLCXD1, SRSF1, TMEM70, TVP23B, MRPL19, KLHDC3, TMEM64, TIMM8B, TESK1, RPS28, PALM2AKAP2, CHUK, FKBP11, ANKRD1, RNASEH2B, ERLEC1, MNAT1, SUB1, KRT17, EFCAB11,
ALG5, TMEM126A, SSBP1, DHRS7, DSE, ZNF45, PSMA2, TYMSOS, ENY2, YAP1, SNHG5, GLYR1, CCNB1, GPM6A, POLR2J3, TRMT6, MICU2, RDX, LSM3, ISOC1, COX20, CISD1, SUMO1, IFIT2, COX5A,
ISG20L2, ORC2, MGAT2, MTFR1, RNF20, MET, ZFP36L1, SNORD104, TMUB1, PCMTD1, DYNLRB2, IER3IP1, VPS36, UBL5, EXOSC8, NGLY1, RBP7, NFATC1, SPINK1, OST4, SPC24, MRPL58, IGF2BP2, RPS27L, CLTC,
MFSD1, JUN, SKA2, MYO3B, PARN, ENPP5, LITAF, TIMM9, PIGY, RPS26, NDUFAB1, HNRNPF, RPS18, RPL7, NOS1AP, WDR46, ZNF165, IL6, ISG20, DNAJC2, MTLN, UBLCP1, RHEBL1
